# Breast Cancer C0006142 human GSE1379 sample 392

Organism: Homo sapiens
Source: Enrichr library Disease Perturbations from GEO
Set type: genes differentially expressed in disease samples or models against controls
Resource: http://www.ncbi.nlm.nih.gov/geo/

Up-regulated or higher (298):
CRYBG1, ABCA12, ZNF558, MPZL3, SAA2-SAA4, FOXD1, SLC15A2, FABP6, PSPH, IRS1, DUSP4, EAF2, GUCY2D, ENDOD1, HPGD, LHX1, UPK1A, GUCY1B2, RASGRF1, ADCYAP1, LOC100130458, C4BPB, RPL23, GALNT2, LEF1,
HIF1A, AQP3, ABCC11, IL6, CCL13, ALKBH3, ATP13A5, RFX2, CAB39L, CDH18, DCAF6, ZP2, GPRC5B, TCFL5, F13A1, ADTRP, NPTX1, SLC5A11, FAM3D, TRIM16, MMD, CHST8, SCGB2A1, ATP1A2, DSCR8,
ELFN2, H4C9, SLC17A9, UBASH3B, SRL, ATP8B3, GRIA3, SGPP2, LCN2, CLCA2, MAGEA8, IRF5, GPR171, EIF1AY, TERC, H2AC11, GABRB3, CRABP2, HOXC4, SH2B2, TRAPPC2L, TCL1A, CAMP, MFAP3, HOXA9,
ELL2, CDC6, SLAMF8, IL18RAP, MRPS6, BEND3, PCDHB2, DBN1, ATP2A3, NKG7, RHCE, MGAT4B, MMP3, SLC6A16, PLEKHS1, PCDHB16, CHMP7, SLC47A1, BDH1, FANCE, ATP8A1, AKR1B10, PROZ, SQSTM1, PIR,
NANOS1, TRH, BMPR1B, LRFN2, GATA4, SLC41A2, N4BP3, MTARC1, IDH1, SV2B, CRYM, RNPEP, MANBA, AQP9, CXCL10, SEC61G, PPP1R2, CCL3L3, HBB, FZD3, PFKFB3, TRIM63, GLYATL1, ISG20, ADA2,
CXCR6, MGAT5B, DPP4, TMEM176A, MTHFD2, HOXC11, ZBTB32, EYA2, ACTC1, COL9A2, DOK2, ZFP2, HAS1, SEMA4G, TENT5A, S100P, DAPL1, FCGR2B, CAPN9, KYNU, LINC00473, HS3ST2, AS3MT, CLEC4E, CA9,
PRSS1, GZMH, AHRR, RHOBTB3, TMEM64, SPAG4, CNTNAP2, ST3GAL4, FBXO2, ZNF204P, CCL8, RPL37, SRD5A3, GLRX, CALM1, NRN1, UGDH, OTOR, COL9A3, QPRT, CXCL3, AADAC, ADM, SIX1, CPAMD8,
CFAP298, AOC1, PYGL, HOXD8, LINC01426, ERO1A, SAMD13, MAOA, CGA, CXCR1, MTHFD1L, ACE2, AKR1C3, HLA-G, NR2F2, CHGA, ALOX15B, LILRA4, CNR1, SGCG, CCL18, RIMKLA, DRD1, SLC29A2, RHAG,
HOXB13, CHRNA1, OLFM4, AFAP1-AS1, FBXO16, AKR1C2, CRISP2, MCM10, CDCA7, MRPS18C, ADAMDEC1, MYOC, FMO1, LRP1B, UBE2QL1, LINC00525, SPECC1, KLK14, RDH16, ZC4H2, CRMP1, IL23A, PPP1R14D, ABCB4, PFKP,
ERAP1, CD79A, XBP1, HOXA10, CXCL11, LOC84214, SCGB1D1, DHRS2, PAX8-AS1, DUSP26, SLC39A8, TIMP4, TMEM150C, HOXC10, TSPAN5, ERICH2, S100A8, TAF7, SLC7A5, CYP2S1, FCRL3, SELENOP, ACAP2, LCT, DNASE2B,
CD55, PLBD1, SLC13A4, ICOS, FAM225A, IL1R2, TNFAIP8, INA, ITFG1, ZIC2, SOX13, CCL23, KLK11, IL19, EGFLAM, PCGF2, RAMP1, LMTK1, RAB26, CDX1, FOXA3, FBXL7, GSTT1, CCL2, PNO1,
BCL11B, FAM3B, HLA-DQA2, PTGDR, DTX1, TDRD12, RADIL, RARRES1, GBP5, CEL, FUT3, SLCO4A1, GYG2, OSR2, NMNAT2, DDC, CFHR5, FDFT1, WFDC3, SLC2A14, SERPINA5, FRMPD3, ARHGAP44

Down-regulated or lower (302):
ABCC8, ACMSD, ACSS3, ACYP2, AFF3, ALX3, AMY1A, ANO2, ANO3, ANXA3, ANXA8, APC2, AQP5, ARC, AREG, ARHGEF3, ATP8A2, B3GNT7, BAMBI, BCAR3, BPIFB1, C3orf52, C9orf152, CACNA1D, CACNA1H,
CACNA1I, CACNG1, CALML3, CALML5, CAPSL, CCDC74A, CCDC74B, CD163L1, CDC14A, CEACAM1, CEP15, CFB, CHDH, CHI3L2, CHPT1, CITED1, CLIC6, CNTFR, COL27A1, COL2A1, CPB1, CRACR2B, CRIM1, CRYZ, CST9,
CTNND2, CX3CL1, CX3CR1, CXCL14, CYP26A1, CYP2A6, CYP2A7P1, CYP4B1, DCBLD2, DCD, DCDC1, DDO, DIO1, DIRAS3, DNAAF11, DNAH17, DNAH5, DTNA, EDN3, EFCAB7, ENPP5, ENTREP1, ERRFI1, ERVK3-1, FAM110B,
FAM184B, FAM234B, FARP1, FBXL3, FBXO32, FCGBP, FGF13, FZD6, GABRP, GALNT16, GASK1A, GASK1B, GCNT1, GFRA1, GGH, GJB1, GJB6, GLDC, GLRB, GNG12, GP2, GPC4, GPD1L, GPR162, GRAMD1C,
GRIA2, GRIK1-AS1, GRIN2C, GTF2H2, GUSBP15, HAVCR1P1, HIGD1A, HOMER2, HOOK1, HOXB2, HS6ST2, HSPB8, HTR2C, ID4, IFT80, IL17RB, INIP, INTU, ITGA2, ITGB4, KCNK17, KCTD14, KIF12, KIF25-AS1, KIF5C,
KLHL35, KRT17, KRT23, KRT6B, KRT7, KRT86, LAMP5, LDLR, LIN7A, LINC00472, LINC00654, LINC00938, LINC00993, LOC100506974, LOC100507472, LOC102723517, LONRF2, LRIG1, LRP2, LRRC42, LYPD6, MAEL, MAGEA11, MAGEA12, MAGEA4,
MAGEA5P, MAGEB2, MAGEC2, MAL2, MAP7D2, MAPT-AS1, MATN2, MGAM, MIA, MLLT3, MLXIPL, MMP10, MUC15, MYBL1, MYO5C, MYRIP, MYT1L, NALF1, NCAM1, NCAM2, NDP, NDST3, NDST4, NELL2, NLGN4X,
NLRP2, NPFFR2, NPY1R, NPY5R, NRBP2, NTF4, NTN4, NUDT16L2P, NUPR1, OAS1, OPRPN, OSBPL1A, OXTR, PCDH19, PCLO, PDLIM5, PDZK1, PDZRN3, PEG3, PEX5L, PGGHG, PGLYRP2, PGR, PGRMC1, PGS1,
PHYHD1, PKIA, PKIG, PLA2G3, PLAAT5, PLCE1, PLEKHG4, PLPPR1, PNMA8A, PRAME, PRKAA2, PROM1, PTGER3, PTPRK, RAB38, RAB3B, RAD21, RASA2, RASEF, REEP1, RGN, RHD, RIMS4, RMST, RNF128,
RNF183, RTN1, RTN2, S100A16, S100A2, SACK1H, SARM1, SCML2, SCUBE2, SDC2, SEMA3C, SEMA6A, SERHL, SERPINB5, SERPINI1, SFN, SGK3, SLC1A1, SLC1A4, SLC27A6, SLC45A4, SLC7A11, SOX9, SPAG6, SPATA6L,
SPIN1, SPMIP6, SRARP, SRD5A2, ST6GALNAC2, STC1, STC2, STEAP2, STK38L, STOM, SUSD3, SYNM, SYTL4, TAC1, TAPT1, TCN1, TDO2, TEKT3, THNSL2, TMEM101, TMEM139, TMEM45B, TMEM91, TMEM98, TMPRSS3,
TNS4, TP63, TRIM48, TSLP, TSPAN6, TTLL7, TUSC3, TYRP1, UBXN10, UGT2B15, UMOD, USP35, USP53, VTCN1, WFDC2, WIF1, XDH, ZBTB16, ZBTB18, ZER1, ZIC1, ZIM2, ZMYND12, ZNF185, ZNF385B,
ZNF605, ZNF662

Study: GSE1379
